Screen: Increased drug resistance in A-375, Vemurafenib 2 µM
Species: Homo sapiens
Database: BioGRID ORCS
Description: With the Avana library screened in lentiCRISPRv2, 94 genes showed vemurafenib resistance (A-375 cells; STARS analysis at FDR < 10%).
Cells: A-375 (Melanoma Cell Line)
Setup: Drug Exposure, 14 Days, Vemurafenib 2 µM
Phenotype: response to chemicals
Library: Avana (CRISPRn, knockout, Cas9)
Format: Pool, positive selection
Genes scored: 2374
Analysis: STARS
Hit criterion: Score.2 (FDR) < 0.1
Study: Doench JG (2016), PMID 26780180

Hits (94):
- TADA2B (transcriptional adaptor 2B): STARS Score 21.2
- NF1 (neurofibromin 1): STARS Score 19.7
- NF2 (NF2, moesin-ezrin-radixin like (MERLIN) tumor suppressor): STARS Score 18.8
- MED12 (mediator complex subunit 12): STARS Score 18
- PDCD10 (programmed cell death 10): STARS Score 17.5
- TADA3 (transcriptional adaptor 3): STARS Score 14.5
- MED23 (mediator complex subunit 23): STARS Score 13.2
- ARIH2 (ariadne RBR E3 ubiquitin protein ligase 2): STARS Score 12.9
- FOXD3 (forkhead box D3): STARS Score 12.7
- SMARCE1 (SWI/SNF related BAF chromatin remodeling complex subunit E1): STARS Score 12.1
- KIRREL1 (kirre like nephrin family adhesion molecule 1): STARS Score 12
- UBE2F (ubiquitin conjugating enzyme E2 F (putative)): STARS Score 12
- TAF6L (TATA-box binding protein associated factor 6 like): STARS Score 11.8
- SUPT20H (SPT20 homolog, SAGA complex component): STARS Score 11.7
- TADA1 (transcriptional adaptor 1): STARS Score 11.6
- MED24 (mediator complex subunit 24): STARS Score 10.8
- SPRED1 (sprouty related EVH1 domain containing 1): STARS Score 10.6
- RNF7 (ring finger protein 7): STARS Score 10.6
- RB1 (RB transcriptional corepressor 1): STARS Score 10.2
- MED19 (mediator complex subunit 19): STARS Score 10
- CUL3 (cullin 3): STARS Score 9.89
- TAOK1 (TAO kinase 1): STARS Score 9.61
- SGF29 (SAGA complex associated factor 29): STARS Score 9.6
- PRAG1 (PEAK1 related, kinase-activating pseudokinase 1): STARS Score 9.09
- TAF5L (TATA-box binding protein associated factor 5 like): STARS Score 8.6
- TP53 (tumor protein p53): STARS Score 8.51
- KEAP1 (kelch like ECH associated protein 1): STARS Score 8.24
- KCTD5 (potassium channel tetramerization domain containing 5): STARS Score 7.98
- ACTN4 (actinin alpha 4): STARS Score 7.96
- CAND1 (cullin associated and neddylation dissociated 1): STARS Score 7.94
- AMOTL2 (angiomotin like 2): STARS Score 7.79
- CCNC (cyclin C): STARS Score 7.61
- MED15 (mediator complex subunit 15): STARS Score 7.24
- ARID1A (AT-rich interaction domain 1A): STARS Score 7.16
- MAP4K4 (mitogen-activated protein kinase kinase kinase kinase 4): STARS Score 7.07
- MED16 (mediator complex subunit 16): STARS Score 6.91
- SMARCD1 (SWI/SNF related BAF chromatin remodeling complex subunit D1): STARS Score 6.88
- SUFU (SUFU negative regulator of hedgehog signaling): STARS Score 6.75
- PAK6-AS1 (PAK6 antisense RNA 1): STARS Score 6.7
- SUPT7L (SPT7 like, STAGA complex subunit gamma): STARS Score 6.46
- SOFU1 (sperm-oocyte fusion factor 1): STARS Score 6.46
- UBE2R2 (ubiquitin conjugating enzyme E2 R2): STARS Score 6.45
- CST3 (cystatin C): STARS Score 6.27
- SPRED2 (sprouty related EVH1 domain containing 2): STARS Score 6.14
- CDK8 (cyclin dependent kinase 8): STARS Score 6.13
- PGD (phosphogluconate dehydrogenase): STARS Score 6.09
- CDKN2C (cyclin dependent kinase inhibitor 2C): STARS Score 5.9
- SHISA9 (shisa family member 9): STARS Score 5.72
- FRMD6 (FERM domain containing 6): STARS Score 5.71
- PTEN (phosphatase and tensin homolog): STARS Score 5.71
- HOXA4 (homeobox A4): STARS Score 5.62
- SMARCB1 (SWI/SNF related BAF chromatin remodeling complex subunit B1): STARS Score 5.3
- GLUD2 (glutamate dehydrogenase 2): STARS Score 5.27
- GDF10 (growth differentiation factor 10): STARS Score 5.12
- KCTD10 (potassium channel tetramerization domain containing 10): STARS Score 5.07
- CUL5 (cullin 5): STARS Score 5.04
- BSX (brain specific homeobox): STARS Score 5.03
- PGRMC2 (progesterone receptor membrane component 2): STARS Score 5.01
- ZC3H15 (zinc finger CCCH-type containing 15): STARS Score 4.99
- MED13 (mediator complex subunit 13): STARS Score 4.87
- ANP32B (acidic nuclear phosphoprotein 32 family member B): STARS Score 4.82
- DCUN1D3 (defective in cullin neddylation 1 domain containing 3): STARS Score 4.75
- TYSND1 (trypsin like peroxisomal matrix peptidase 1): STARS Score 4.72
- PLXND1 (plexin D1): STARS Score 4.71
- DGKD (diacylglycerol kinase delta): STARS Score 4.71
- SPRY2 (sprouty RTK signaling antagonist 2): STARS Score 4.7
- RALGAPB (Ral GTPase activating protein non-catalytic subunit beta): STARS Score 4.68
- MED10 (mediator complex subunit 10): STARS Score 4.67
- MIR1915HG (MIR1915 host gene): STARS Score 4.65
- EVX1 (even-skipped homeobox 1): STARS Score 4.55
- CLTA (clathrin light chain A): STARS Score 4.53
- RXRA (retinoid X receptor alpha): STARS Score 4.51
- FHOD1 (formin homology 2 domain containing 1): STARS Score 4.35
- NKX6-2 (NK6 homeobox 2): STARS Score 4.32
- HSBP1L1 (heat shock factor binding protein 1 like 1): STARS Score 4.31
- KCNG2 (potassium voltage-gated channel modifier subfamily G member 2): STARS Score 4.31
- TMEM132D (transmembrane protein 132D): STARS Score 4.28
- AHNAK (AHNAK nucleoprotein): STARS Score 4.28
- SPOCK2 (SPARC (osteonectin), cwcv and kazal like domains proteoglycan 2): STARS Score 4.28
- MICU2 (mitochondrial calcium uptake 2): STARS Score 4.21
- NR5A1 (nuclear receptor subfamily 5 group A member 1): STARS Score 4.15
- FRYL (FRY like transcription coactivator): STARS Score 4.14
- OPN1LW (opsin 1, long wave sensitive): STARS Score 4.1
- HECA (HECA ribonucleoprotein granule regulator): STARS Score 4.09
- PLXDC1 (plexin domain containing 1): STARS Score 4.08
- YBX2 (Y-box binding protein 2): STARS Score 4.08
- CST5 (cystatin D): STARS Score 4.02
- GATA4 (GATA binding protein 4): STARS Score 3.99
- GATA6 (GATA binding protein 6): STARS Score 3.91
- DUSP6 (dual specificity phosphatase 6): STARS Score 3.9
- STK24 (serine/threonine kinase 24): STARS Score 3.9
- ELFN2 (extracellular leucine rich repeat and fibronectin type III domain containing 2): STARS Score 3.89
- WT1 (WT1 transcription factor): STARS Score 3.87
- CCDC117 (coiled-coil domain containing 117): STARS Score 3.84
